Organism: Homo sapiens
Source: Harmonizome dataset Tahoe Therapeutics Tahoe 100M Perturbation Atlas
Set type: drug perturbation
Association: gene-drug perturbation associations by differential expression of gene following drug perturbation
Measurement: gene expression by RNA-seq

Increased expression (100):
PCLO MT2A HMGA1 MYH9 XPO1 POTEF GBE1 RNF150 FOSL1 NDRG1 UPP1 MYADM PCBP2 EGR1 CCNL1 MACC1 SNX9 SEPTIN9 MYEOV ITGB8 AXL GPRC5A UACA ADAM9 IRS2
LAMA4 PPP1R13L ANXA11 ZFP36L1 HIVEP2 ANK3 TBC1D5 P4HA1 PDGFC NFKBIZ HNRNPA1 DOCK6 MT1X WASF2 SKAP2 AGRN RPL3 KIF5C CLDN4 ANKRD36 VEGFA MIDEAS FOSB CYB5R3 PAX8
ZMIZ2 EZR NOTCH2 PABPC1 PHC3 LINGO2 CCNG2 SFPQ ZNF638 PCCA ENO2 SLCO4A1 TINAGL1 FSD1L PALM2AKAP2 TNFAIP2 SHB MSANTD3 OGA PRKRIP1 TNFAIP3 SGMS2 ATN1 SMIM44 CENPF
SMAD3 PLEKHA4 MSN DMXL1 TNIP1 PFN1 RNF213 ANP32B NEDD4L WEE1 ESYT2 GPCPD1 CLDN7 CD47 GRAMD2B ICAM1 PTPN3 KIF18B ZNF292 EPHA2 KIF23 UGCG ITGB4 UBA6 RNF145

Decreased expression (100):
HSPA5, AHNAK, ASPH, DCBLD2, GAPDH, TPT1, HSP90AA1, ACTG1, HSP90B1, TMSB4X, APP, HNRNPA2B1, CANX, UBE2E2, TMSB10, LAMB3, MKI67, ALCAM, YWHAE, GNB1, PTMA, HMGA2, RPL23, SQSTM1, CSNK1A1,
EIF1, YWHAZ, RTN3, IARS1, TAS2R14, LRCH3, ZBTB20, GPATCH8, H1-0, DLC1, PRELID2, RPS24, DSG2, LDHA, NFAT5, IGFBP3, EPB41L2, MAP4, LOC112694756, NF1, NIPBL, GNAS, RPL19, RPL4, RPL26,
TAOK1, RPS6, ARL6IP1, NUFIP2, TJP1, CDK13, DNAJA1, ZSWIM6, RPL34, LPP, ZFAND3, DDX5, NPM1, IQGAP1, SENP5, BIRC6, ANKRD17, RSL1D1, RPLP0, ANKRD10, WWOX, PSD3, TAF15, PDIA5, RPS27A,
MBNL1, MKLN1, PPP6R3, INTS6, GOLGA4, PTPRK, HNRNPU, BICD1, EGFR, SIPA1L3, ANKHD1, AGAP1, CCDC138, NSD2, OSBPL10, IGF2BP2, RPL38, CLTC, BRIP1, ANKRD11, RPL31, EXT1, CAMTA1, RPL12, ST13

Gene list: Selinexor _HEC-1-A
Selinexor perturbation in HEC-1-A cell line (Tahoe Therapeutics)
